MCF7 STREPTOZOTOCIN 10NM 24H
Homo sapiens, Enrichr library Sciplex Drug Perturbation Signatures 2025

Set type: genes differentially expressed after treatment with a drug or compound
Resource: https://jaspar.elixir.no/

Up-regulated or higher (500):
MYO5A MED13 FRMD5 ITPR2 YIPF4 TET2 LARP1 COP1 NSD1 TLK2 UTP14C SUGP2 SDC4 FLNA GPC6 RPL19 FOXO3 BCL7A SLC39A6 NCAM2 ARFGEF2 PRAG1 VSIG10 ARHGAP32 DNAJC3
GNA11 KIF21A GLE1 VPS45 NELFCD TMEM109 ADAMTS9 MARK3 HMCN1 NECAB1 MYOF COQ10B CELSR1 CKAP4 ZBTB44 LAMA5 FMR1 ANKRD11 FRS2 ECE1 DAND5 HIPK2 PJA2 MAD1L1 AP3B1
COBLL1 BTBD7 RAD18 XRCC5 GSTM3 PRSS8 TCEAL4 PPARG CNNM2 ELP4 GNA14 UBA6 INSIG1 SERINC5 ZMYND8 UBXN4 CUEDC1 PSMD14 KDM5B RET PCNX4 PRRC2C CNOT10 PEAK1 MAMLD1
BRIP1 RAB6A ZNF217 PGP ASXL2 PTPRE CBR4 COG8 BABAM2 ZC3H13 ZNRF1 PATJ EDEM2 USP8 BRCA2 SIL1 RPN1 EIF4B RBM15 RLF HS3ST3A1 NRAS BRD4 PTPRK PSMD4
GNB1 EPC2 PCDHB16 ILKAP UIMC1 MAP7 RNASE3 EFCAB14 NFE2L1 EIF4G2 CLASRP ABHD2 BCL2L1 GLRA3 DPP8 NUFIP2 EXT1 NPNT NFKB1 NCAPG2 RB1 BMPR2 PHC3 ERC1 SSH2
MUC5AC OGDH PAN3 HSD17B4 MEIS1 AGAP1 RBM25 MUC16 PLXDC2 UBE2Q1 TANK CTNND2 ZNF609 MORF4L1 FGD4 TATDN1 SMAD3 ROCK2 BAZ1B WWC1 HIVEP1 PPP1R9A ATP6V0B EPS15 XPC
HERC2 NSUN4 LRCH3 RORA RALGAPB CC2D1A FOXK2 NRG3 CCT7 SIPA1L3 CREB1 MAVS SFTPA2 CDYL2 SLC43A2 TAB3 XBP1 DNM1L CEP192 SPTSSB TMBIM6 WDR70 NXNL2 MDGA2 RPL3
PHF12 BCL2 DMWD ISOC1 SET USP32 ATF7IP2 TDP1 ZFHX3 HDGF ZNF148 HSP90AB1 STK10 SKIL LRBA SULT2B1 SPRED2 ESF1 NRCAM TAOK3 PSMD1 KLC1 NEK1 STAG2 AMIGO2
MAP3K2 CALM1 CDC42BPB MYCBP2 MYO1E PDZRN3 DDAH1 WDR37 DIDO1 PRR14L MACROD2 SLC24A3 MAU2 TTC6 ASTN2 INO80 RAB10 TMEM123 SRSF10 TOM1L2 RALGAPA1 PPP1R13B KIF13A HSPA8 CD47
ENPEP ASH1L MCM3 FAM120B TFDP1 MAST4 LMX1B EXOC6B MPG MECP2 EDC3 MSI2 RHPN2 ACIN1 RFX3 PPFIBP1 WWOX SH3YL1 ZNF280D EIF4G3 ELF2 DCAF5 SYTL2 KANK2 TRMT2B
ATP9B REV3L TSEN2 RANBP17 RASAL2 CCDC7 PREX1 UBE2E2 AKAP9 NBPF12 FAF2 TET3 RPL37A LMBR1 POGK ZNF789 HACD3 AFDN FAM234B TANC2 SNX29 UBE2I HACD2 DSCAM RAB3D
LARP4B COL12A1 SEC24B KDM4C NPAS3 FAM177A1 PRPF40A LARGE1 FAM222B KLHL4 JARID2 POLG2 TESK2 NCOA6 ZFX DYNC2I2 DNAJC5 SHISA5 TIAM1 GOLM2 TMEM229B METTL25 TJP1 NCKAP5 SPDEF
CEACAM6 MBTD1 TRIM37 DLG5 ANKLE2 DYNC1H1 ASAP1 SCUBE2 CLTC KPNA4 ATXN2L CPA6 ZDHHC14 CALCR ARL8B SCAPER GDE1 PIAS1 KAT6B HS6ST3 CUX1 RAB30 ADIPOR2 NBPF15 USP48
JMJD1C DOP1B PAXIP1 STC2 DPYD NDUFAF6 SUPT3H PTPN11 ADAR CHTOP CMSS1 ARB2A RDX TPD52L1 LRSAM1 MAML2 PIP4K2A NUP160 FGF13 SETD5 POGZ PHAX RAB40C HERC4 EFL1
FYCO1 TOP2B NCOR2 MALRD1 HM13 CLNS1A PBRM1 MTMR4 SLC3A2 EIF3A GRINA EP300 BIRC6 CRCP HSPA9 ARHGAP21 SHTN1 POMT1 KCTD3 ELAPOR1 MGME1 PIK3CB DNAJB6 ULK4 PRPF8
ESYT2 DDX17 CEMIP2 VPS72 LLGL2 RNF115 NEDD4 PCSK2 HDAC2 OXR1 SRGAP1 PCSK6 SCARB1 ALCAM DNAH14 SELENON ELP2 TLK1 POLE4 BPTF SSR3 HNRNPL HEATR5B KMT2A RBBP8
INPP4B FLNB FREM2 PTPRS GAN ATRX CBFA2T2 SON COX4I1 ZNF644 RAB11FIP3 STRN3 ADAMTS19 SEPTIN7 PPFIA1 IARS1 ATXN1 SEC24D RNF41 MLPH TMEM64 RPS15 PTTG1IP TMEM184B RANBP2
SESN3 CNKSR3 BCAS1 STARD13 WWP1 SENP5 CCSER2 ST6GALNAC2 ZNF106 YAP1 BCAS3 ERBB4 RAB31 PPP4R3B RXRA PI4KA SLC9A7 PDIA6 GPHN RNF150 GPATCH2 ZMIZ1 HACL2 PPIB INPP5A
EEF1D WDFY3 COX19 CBX5 UHRF1 CMBL XKR6 EEIG1 CREG1 SLTM SUN1 RPL7L1 GPATCH2L KMT2E GRB2 CDV3 ZNF518A PITPNC1 ERCC1 LPP ARID1A DHCR7 MIPOL1 CDSN CHFR
CACNG4 BCAS4 COL5A1 RALGAPA2 NRDC TCF7L2 TNRC18 POMP LDB2 BLTP2 NAV3 REPS1 PARN SPIDR ERH EIF4G1 RMND5B SMG6 MSH6 STMN1 ANKRD17 ZFC3H1 DNAJC1 NOP56 CST3

Down-regulated or lower (500):
USP37, GLCCI1, LOC112694756, HECTD4, THBS1, RPS3, COMMD10, ZBTB35, CAMKMT, RBM47, CCNF, PHTF2, TBC1D9, TFAP2A, UBE2D3, KDM3A, PCNT, EIF2AK1, PRKRIP1, EIF4E2, EIF2AK3, NUP153, MRTO4, ICE1, ELOVL2,
WASHC5, MRPL13, ANKRD50, ENOSF1, GPR39, RPL35, NECTIN2, NRIP1, GAPDH, RPS17, TXNRD1, DENND6A, ITGB1, HSP90B1, TRPM7, LRMDA, FAU, GPSM2, TMEM164, PRDX2, RPL35A, ATP2B1, RPS6, SIPA1L1, RPS4X,
RBPJ, EPS15L1, RRBP1, EXOC4, CHD7, PIK3R1, TSPAN31, CD9, CMC1, ATAD2, ASPM, PGR, STK24, EAPP, SETX, SOS1, MARCHF9, UBR5, MGP, LPCAT1, TRIM33, RAB28, ERBB3, GOLGB1, PICALM,
MRPS25, U2SURP, TPR, H1-10, CXXC5, GPATCH8, MCU, KPNA2, SND1, SF3B1, NDUFS1, CTNNA1, VPS37C, PKN2, ADD1, SOX4, SAPCD2, PRLR, RPLP1, RPL28, GRHL2, ZNF398, FAM234A, PRR11, MARCHF6,
UBAP2, SYNE2, HNRNPC, CAPN8, CTSD, SDK1, EP400, NFAT5, SBF2, CENPF, GPALPP1, FBXL18, PARP6, TMED9, DOCK1, ZZZ3, FLOT1, CTPS2, CAPZB, RPS2, RAD17, PTGES3, HSPD1, APRT, PFDN4,
VMP1, RPL27, MGRN1, LGALS3BP, PSMB4, THSD4, RPS6KA5, TAF3, ESRP1, SFXN5, TPBG, SYCP2, TRIM25, BBS4, COX6C, RPL34, NIN, RPS29, RBM28, TPM4, CCT3, AZIN1, SH3BGRL3, EEF1A2, BDP1,
TMSB4X, CLSTN2, RAD9A, NSD2, CCN5, RMND1, USP14, ACTG1, AGO2, SASH1, AP2M1, GSN, USP9X, DUT, APP, SCAMP2, BTN3A3, BAG1, PRDX5, SUPT16H, DMGDH, MYO5C, SPNS1, VCL, HECTD1,
MYADM, YWHAZ, PPP2R2A, BUB3, SIAH2, TOP1, TOPBP1, CAAP1, PRRC2B, CYRIB, SLC25A3, METTL2A, KPNA1, GNPNAT1, SCD, USP3, RNASEH1, PARD6B, FUT8, SHANK2, RPL31, EIF3I, MAST2, CENPP, CCT2,
AUH, PARD3, KMT2C, PSMD5, CDK6, PXDN, IFITM3, CDC42, ADISSP, LRP1B, LGALS3, VPS51, ATP8B1, CDK4, YWHAE, HNRNPF, RPS16, AFF4, EEF1B2, MCCC1, HSP90AA1, PPP2R5C, ZC3HAV1, BAG3, SULF2,
SEMA3C, TPRN, MREG, IGF1R, NVL, DHX29, RRP1B, RREB1, KLHDC10, PLOD3, RABGAP1L, NFATC2, MTDH, MTCL2, PRKDC, SIK3, PKM, PCNX2, ATF7IP, RPL39, SNX4, EDRF1, URI1, CADPS2, KCNK1,
NR6A1, AMZ1, VDAC1, PPM1D, ITGA2, RARG, GDI2, ATIC, NUP155, PTPRA, MYBL1, UBB, BAZ2A, CLIC4, RPL27A, LEMD3, CSRP1, TUSC3, SMURF1, HEATR6, ZNF785, ATXN7, TMEM117, NDUFS5, SERF2,
ATP8A2, GAB2, PTRH2, AP2A1, ADNP, TMEM132A, PTP4A2, POLDIP3, PBX3, CDYL, RFX7, CAPN7, GNAS, NSMAF, TMSB10, TRPS1, ARL6IP1, RAD23B, CABLES1, GIT2, FER, IGSF1, PTEN, LDLRAD3, PBX1,
TENM3, AOPEP, YBX3, RPL38, GLYR1, PPP4R2, RPS8, PTPRG, DSG2, AREG, AUTS2, UGDH, KRT8, SNRNP70, ZNFX1, APPBP2, PHACTR4, SETBP1, BRK1, KIAA1958, NT5C3A, ATP6V0E1, INTS6, PFN1, AGR2,
BAZ2B, RASSF8, IGF2R, TPX2, ENO1, PPP2R2D, PIK3C2B, DPM1, FXYD3, CAPRIN1, GLRX3, DHDDS, HSPB1, DPH6, SVIL, ZFYVE9, SLC38A1, LMNA, SLC25A2, PRKAR2A, BICDL1, FNDC3A, MLXIP, NCOA2, PABPC1,
CCDC47, COPE, MYL12A, MRTFA, EIF3H, YWHAB, SPPL3, PTPN4, CKAP5, SCAF8, TCF7L1, EIF1, ZNF562, UBE2B, BRD10, ANKRD26, IVD, ANKS1B, GATAD2B, GATA3, HDGFL3, ESYT1, LRIF1, SARS2, ITGB4,
WASF2, RAD51B, CCNI, HNRNPA1, ADGRG6, ORAI2, HIF1A, TPT1, ABCA12, RUNX1, TPI1, DLC1, MICAL3, CD63, STAU2, CORO1C, PA2G4, MAN1A2, TNKS2, SNRPB, BUB1, TTC17, LIN52, MAGT1, KANSL1,
HIP1, NR2F2, SPTLC2, BAZ1A, RPL10A, DAAM1, UGGT2, SCD5, PTMA, GFRA1, UBC, RTF2, PWWP2A, HNRNPAB, SMIM14, SUCLG2, POTEF, RUFY1, GNPDA1, ARID4A, KRT19, MAP3K5, KLHL20, ITGAV, HP1BP3,
DEGS2, DPP9, SHROOM3, LITAF, GLG1, ANXA2, PLEKHA5, RPS18, NQO1, GNS, RNF130, KDM6A, MACROD1, ILF3, DIAPH2, TFDP2, PMEPA1, KIF14, NCOA3, NUCKS1, CCDC14, RPL30, RPL8, RNF4, MYO16,
RPL18, GREB1, RAB2A, TNPO2, PHF14, STARD10, BMP7, PUM2, NAA25, CLASP1, WAC, RRP15, ERGIC1, ATP5F1C, SF3B2, MYL6, TLN1, CCNT1, MYH9, CHURC1, RALGPS2, SLC27A4, TGFB2, RNF149, RACK1,
TAMM41, TTC3, RSL1D1, SELENOI, RPL6, TULP4, IFI6, HCFC1, RSU1, MRTFB, PSMD6, KPNB1, ALG8, MAP4K5, PCDH7, BSG, DSPP, FIGN, KAZN, PGRMC1, PTPN1, ATP13A3, PRPF39, RPS6KB1, ACTN1
